Gene list: Rocuronium
Species: Homo sapiens
Database: Enrichr library LINCS L1000 Chem Pert Consensus Sigs
Set type: genes differentially expressed after treatment with a drug or compound
Resource: https://maayanlab.cloud/sigcom-lincs/#/Download

Up-regulated or higher (247):
FYB1, CXCL5, KLK11, WIF1, CD52, HDDC2, ADGRE1, LMO4, PSRC1, SPRR3, CIAO3, ARL6IP5, SPAG4, MYLK, ATP6V0E2, GYPC, TOP2B, INSIG1, AMD1, NPC2, TMOD3, MKI67, PRKCQ, PADI2, IGFBP5,
AK4, BHLHE41, IQGAP1, MAOB, DDIT4, TNC, PODXL, MGP, CLDN10, ABLIM1, AGR2, PITPNC1, OSMR, STEAP1, AP1S2, TARBP1, SCD, LTA4H, AMACR, TPD52L1, CST3, TNIK, PRKCA, DLST, CITED1,
MSMO1, GIMAP5, IGFBP2, SLC15A2, E2F2, FLI1, C3, PAK1, SATB2, LEF1, LMNB1, CD2, ATP1A1, ALDH1A1, SPON1, ITGB3, TNFRSF11B, GNAS, MYH11, SORBS2, TGM2, CD99, SLC2A3, SVIL, FABP7,
SERPINA1, CHPT1, MMP12, TPK1, ACP2, PDIA3, SST, CD4, BID, CARMIL1, TM9SF3, TUBB, SLC1A1, SORD, ELF5, BRD2, CLU, GALNT3, VCAN, MICA, CD48, RCN1, ARHGEF3, TSC22D1, MAL,
CTSZ, TAF15, PPBP, IL7R, ACTB, ATXN1, GNA13, IL27RA, CRLF1, SLC47A1, CTSH, CD59, GPER1, BNIP3L, TMEM14B, RFC2, HACD1, NRGN, ARCN1, NIPSNAP1, ID2, COPS7A, CXCL8, FUCA1, S100A10,
ETNPPL, ZBTB18, SHTN1, NRN1, RAD23B, CD27, SLC37A4, GALNT12, ASRGL1, PTBP3, CXCL1, CTSB, BHLHE40, PGD, KLK10, CXADR, SSR1, NDFIP1, ZNF266, LTF, TNFAIP3, PSAP, UBE2E3, PASK, MMP7,
GPC3, IARS2, AZIN1, IKBKE, ADD3, FCN1, ECI2, NHERF1, TRAPPC3, GGPS1, SPC25, APOC1, RDH11, COX6B1, NTS, NEDD9, SERPINB6, CD3G, SAMHD1, ABCB1, HSPA8, SELENOT, SEMA4D, PRKCH, IDI1,
TRIM38, TGFBR2, LCP1, HLA-DRA, IKZF1, IRF4, IL2RG, GANAB, ALDOC, SOX17, HIPK3, COBL, DCBLD2, CAMK2N1, CXCL2, SCML1, EMX2, IL6ST, CCR7, PDK1, ID4, SAT1, ST6GALNAC2, HP, LAPTM4B,
FLOT1, ASF1B, KCNJ15, LGALS3, GASK1B, RARRES1, TKT, SORL1, ARHGAP26, CDH2, KCNN4, SERPINA3, LAMP3, PRSS21, HMGB1, FOLR1, CCNG1, RPL39L, SHOC2, PBX1, CEP55, CDK1, SOSTDC1, MAMLD1, ZNF91,
CUL4B, SPP1, MEF2C, HAT1, CPVL, NPY, DAZAP2, GCA, RIPOR2, FAM171A1, WFDC2, MYO5C, PLAUR, CFI, ITK, ENO2, AGPS, SLC44A4, PSIP1, TLK2, PEA15, KCTD20

Down-regulated or lower (244):
P2RX5, MAP3K8, CTH, CCL8, GAREM1, PLEKHM1, BLNK, WDR13, DPT, AMOTL2, PDLIM3, KRT16, MCAM, AHNAK2, ABAT, PDGFD, COL16A1, THBS1, PPIP5K2, CTSK, CCN2, HBEGF, MMP1, SORBS3, COL17A1,
RTN2, PERP, CTSG, CYP4B1, ANGPTL2, MTUS1, DLC1, TRIM29, EEF1A2, TGFBI, ISG15, POSTN, DNMT3A, MEST, MT1X, TIMP3, TENT4A, MT1G, BCAR3, C1QA, PRDX2, CTSA, MT1HL1, LMNA, ARG1,
SERPINB5, TSC2, DDX21, LAMP5, CXCL11, MT1F, SCUBE2, COL6A2, IFI35, INHBA, PTPRN2, TSPAN15, LOXL2, CYB5R2, PEG3, FILIP1L, CLEC3B, TXLNA, PON3, CXCL14, CST6, MT1E, AMIGO2, INHBB, ECM2,
GAS6, PTPRC, DNAJA3, SLCO4A1, FLNC, DEFA4, CDKN2C, PAPSS2, SCGB2A2, SDC1, GPNMB, JUP, ELOVL4, PTEN, CRABP2, LYPD3, CD40, GADD45A, LAMB3, ZNF395, EIF3B, FEZ1, RND3, SUPV3L1, FBXO2,
PXDC1, SERPINB2, CCND2, ARNT2, S100P, S100A14, STC2, POLR3G, EDN1, MYC, ZFPM2, AZGP1, REEP1, CD248, STK10, PDLIM5, MICAL1, MTCL1, RUFY3, RABGGTB, PLEKHA5, CEACAM8, SDC4, NXN, HERC5,
RUFY2, ARMCX1, CHGB, RBBP8, CA2, MINK1, SCG5, COL5A1, ACOT9, TNXB, PCOLCE2, FABP4, SPON2, MBTPS1, CXCL9, BEX1, MX1, CLGN, IRS1, MT1H, LIMA1, ELN, TAX1BP3, SMTN, AP3S1,
GNA15, CFD, SLC39A14, LYZ, MFAP2, S100A9, SFN, PTGER4, AHR, RRP12, IFI44L, RSAD2, TUFM, SIK1, PRSS3, DCN, MN1, ZBTB20, PDPK1, ATP2A3, CAVIN1, ADIRF, AMDHD2, FRZB, SNAI2,
MGLL, PTPRZ1, BANK1, CCNB1, INAVA, PTPN13, CYB5A, SCAF4, CEACAM6, CRISP3, RNASE1, CSTA, DSG1, CAMSAP2, AKR7A2, TNNT1, FBLN2, CCL4, PLCXD1, ASS1, SWAP70, ABCG1, CDKN2A, VASP, TUFT1,
ELANE, CRCT1, DNM1L, PLVAP, HSD17B2, CALML5, THBS3, XAF1, SOBP, THBS4, ADAMTS5, ANXA3, NFATC3, ASPN, CAV1, DSE, MT1M, FGFR1, MX2, DDX60, IFI27, SLC38A2, IFI6, INSM1, PYCARD,
LYPLA1, SLC38A1, SLC7A5, TFPI2, PCNA, PIM1, RGS16, CYP26B1, PHLDA3, DUSP5, HAUS3, ANXA4, PIP, MAF, APOD, DENND1B, MFAP5, COL4A3, CLTB
